Organism: Homo sapiens
Source: Harmonizome dataset Carcinogenome Chemical Perturbation Carcinogenicity Signatures
Set type: small molecule perturbation
Association: gene-small molecule perturbation associations by differential expression of gene following small molecule perturbation
Measurement: gene expression by L1000 assay

Increased expression (14):
AGR2, KCTD5, SNAP25, PHKA1, KLHL9, TSEN2, EVL, ABL1, CCNF, OLFML2B, VGLL4, COMP, FOS, GPATCH8

Decreased expression (25):
- PRPF4 (pre-mRNA splicing tri-snRNP complex factor PRPF4)
- TXNDC9 (thioredoxin domain containing 9)
- KIF14 (kinesin family member 14)
- ITFG1 (integrin alpha FG-GAP repeat containing 1)
- KDM3A (lysine demethylase 3A)
- VDAC1 (voltage dependent anion channel 1)
- NPDC1 (neural proliferation, differentiation and control 1)
- TARBP1 (tRNA guanosine 2 -O-methyltransferase TARBP1)
- OXA1L (OXA1L mitochondrial inner membrane insertase)
- PUF60 (poly(U) binding splicing factor 60)
- PSIP1 (PC4 and SRSF1 interacting protein 1)
- SDC1 (syndecan 1)
- SOX17 (SRY-box transcription factor 17)
- BASP1 (brain abundant membrane attached signal protein 1)
- TMEM131 (transmembrane protein 131)
- GRWD1 (glutamate rich WD repeat containing 1)
- CHST10 (carbohydrate sulfotransferase 10)
- SEMA4C (semaphorin 4C)
- HAUS6 (HAUS augmin like complex subunit 6)
- CNNM4 (cyclin and CBS domain divalent metal cation transport mediator 4)
- RNF2 (ring finger protein 2)
- STARD7 (StAR related lipid transfer domain containing 7)
- LITAF (lipopolysaccharide induced TNF factor)
- TENT4A (terminal nucleotidyltransferase 4A)
- TIMP1 (TIMP metallopeptidase inhibitor 1)

Gene set: CRCGN017_MCF10A.TP53.M_24H:F13
l-ascorbic acid 100.97 um perturbation at 24 h in MCF10A.TP53.M (Carcinogenome)
